Organism: Homo sapiens
Source: Enrichr library RummaGEO DrugPerturbations 2025
Set type: genes differentially expressed after treatment with a drug or compound
Resource: https://rummageo.com/

Up-regulated or higher (512):
ABHD4 ABRAXAS1 ACP4 ADAM20 ADCY4 ADM AEN AIRIM AKIRIN1 ALAS1 ALG2 ANKRD1 ANKRD16 ANKRD53 ANKRD9 AOC2 ARC ARL4D ARRDC3 ASF1B ASPHD1 ATF5 ATG12 ATMIN ATP1B1
ATP6AP2 B4GALNT2 BAG1 BAK1 BBC3 BCL11B BCL2L10 BHLHE40 BRD2 BRIP1 BSCL2 BSPRY BTBD18 BTG1 BTG2 C10orf88 C11orf68 C12orf57 C18orf32 C1QTNF6 C21orf140 C21orf91 CASP10 CASP2 CBX4
CCDC200 CCDC68 CCNDBP1 CCNJ CCNL1 CCNL2 CCNP CCNT1 CCNT2 CD59 CDC23 CDC6 CDK5R1 CDK6 CDPF1 CEACAM19 CEBPA CEBPD CEBPG CEP95 CFAP70 CHCHD4 CHCHD7 CHRND CHRNG
CIMAP1C CIPC CLEC18A CMTM2 CMTM3 CNTN2 COMMD2 COQ10A COX18 CRTAC1 CRYGS CSRNP2 CTSK CTSV CYB5D2 CYB5R1 CYP27B1 CYP2R1 CYP3A7-CYP3A51P CYP4F12 DCAF4L1 DCLRE1B DDX20 DDX3X DDX5
DEDD2 DHFR DLL4 DNAJA4 DNAJB1 DNAJB4 DNAJC9 DTX3L DUSP12 DUSP5 DYNLL2 DYNLT4 DYRK2 DYRK3 EAF1 EAPP EDEM1 EFNA1 EGR1 EGR3 EIF1 EIF4E2 EIF4EBP2 ENTPD1 EPHB3
ERRFI1 ERV3-1 ERVMER34-1 ETFDH ETV3 ETV7 EXOC8 EXOSC2 EXOSC3 FAM120AOS FAM120C FAM149B1 FAM219B FAM43A FAM53C FBXL8 FBXO30 FBXO45 FGF23 FLCN FN3KRP FOS FOSB FOSL1 FOXC1
FUT6 FZD5 GABRR1 GADD45B GALR2 GAN GARIN5B GATAD1 GATC GDF15 GINS2 GIPC3 GJC3 GNG13 GNRH1 GOLGA7 GP1BA GPN2 GPR3 GPX1 GRIN2C GRIN3A GRPEL1 GTF2B H2BK1
HAS3 HBEGF HERPUD1 HES7 HEXIM1 HHEX HIC1 HOXC9 HSDL1 HSPA1B HSPA2 HYPK ID2 IDI1 IER2 IER3 IER5 IER5L IL12A IL12RB2 INAFM2 ING1 INSIG1 IP6K2 IQCN
IRF1 IRF2BPL JUN JUND KANSL2 KCNJ14 KCTD11 KHDC4 KIAA1143 KIAA1191 KIFAP3 KLF10 KLF11 KLF2 KLF6 KLF9 KLHDC3 KLHL15 KLHL21 KLHL34 KRTAP5-11 KRTCAP3 KTI12 LDHB LFNG
LOC102724023 LOC102724428 LSM8 LTB4R LTB4R2 MAD2L1BP MAFF MAFG MAN2C1 MAP1LC3B MAPK11 MAPK15 MAT2A MBD4 MCL1 MED18 MED28 MEIS3 METTL22 MEX3B MID1IP1 MIEN1 MLEC MLLT11 MLYCD
MOAP1 MOB3C MPL MRPL17 MRPL34 MRPS21 MRPS25 MSANTD2 MTERF3 MXD1 MYCL MYLIP NAB1 NAGPA NAIP NDUFB1 NECAP2 NFKBIA NFKBIZ NKRF NKX3-1 NME6 NOPCHAP1 NPTX1 NR2F2
NRARP NTRK1 NUDT16 NXF1 ODAPH OGG1 OR2B2 ORAI1 ORC6 OSGIN1 OSR2 OTUD3 PARD6B PARD6G PARP2 PCDHB3 PCF11 PCNA PCYOX1L PDAP1 PDCD5 PDE6G PDRG1 PEA15 PELO
PEX26 PFKFB2 PGF PIGV PIGW PIGX PIGY PKDREJ PLEKHB2 PLIN2 PLK2 PLK3 PLK5 PLPP5 PMAIP1 PNRC1 POLE3 POLR1D POLR2D POLR3D PPIF PPP1R15A PPY PRDX1 PRELP
PRKAB2 PRMT2 PRPF39 PRSS53 PSMB4 PSMC5 PTPRD PURA PWWP2A PYURF RABIF RAMAC RAP2B RASL11B RBBP6 RBM4B RBM8A RDH10 RER1 RGMB RHBDL1 RHEBL1 RHOB RIOK2 RNASEH2A
RNF103 RNF139 RNF141 RNF183 RNF43 RNF7 RPL36A RPL37A RPL7L1 RPP21 RPS29 RRM2 RSRP1 RTL10 SAP18 SAT2 SBDS SBSN SDE2 SEBOX SEC14L2 SEC22B SELENOS SEMA3G SERTAD1
SERTAD2 SESN1 SETD6 SHOC1 SIX1 SIX4 SLC20A1 SLC22A23 SLC25A21 SLC25A3 SLC25A47 SLC26A3 SLC2A3 SLC33A1 SLC35B3 SLC38A1 SLC49A4 SLC67A2 SLC6A4 SLC7A6OS SLFN14 SLURP1 SMCO3 SMIM10L1 SNAI1
SNU13 SOCS1 SOX4 SPTBN5 SRSF5 SRSF6 SRSF8 SRXN1 STC2 STPG4 SYBU TACR1 TAF7 TBCC TENT5B TEX14 THAP10 THAP9 TIMCC TIPARP TLCD5 TM2D3 TMBIM6 TMEM121B TMEM158
TMEM170A TMEM177 TMEM183A TMEM200B TMEM208 TMEM269 TMEM38A TMEM41A TMEM88 TMEM97 TNFRSF10D TNFSF9 TNK1 TOB1 TP53RK TPMT TRAF4 TRAF6 TRIAP1 TRIB1 TRIM13 TRIM23 TRNAU1AP TSC22D3 TSPAN1
TSPYL1 TSPYL2 TSPYL4 TUBB2A TUBB4B TUBGCP5 TUG1 TVP23B TXNIP UBC UBFD1 UBIAD1 UGDH UGT2B7 ULBP2 UNC119B UNG UQCC5 UQCRHL VAMP1 VASN VSIG2 WDR74 WEE1 WNT11
YOD1 YWHAH ZBED6 ZBTB18 ZBTB39 ZBTB9 ZC3H12A ZCCHC10 ZFAND5 ZFP36L2 ZFP37 ZGLP1 ZHX1 ZIM3 ZKSCAN1 ZKSCAN8 ZMAT3 ZNF181 ZNF197 ZNF233 ZNF266 ZNF28 ZNF280A ZNF296 ZNF317
ZNF367 ZNF425 ZNF436 ZNF491 ZNF552 ZNF599 ZNF627 ZNF740 ZNF761 ZNF773 ZNF878 ZPR1

Down-regulated or lower (11):
ASH1L, H1-3, NUP98, PRKDC, ST6GALNAC3, TPX2, VWA3A, ZMYND8, ZNF300, ZNF407, ZNF710

Gene list: GSE173201 2 V 1 CISPLATIN HUMAN
Study: GSE173201
